Set: aminohippuric acid-6294
Species: Homo sapiens
Database: Harmonizome dataset CMAP Signatures of Differentially Expressed Genes for Small Molecules
Set type: small molecule perturbation
Association: gene-small molecule associations by differential expression of gene following small molecule perturbation
Measurement: gene expression by microarray

Increased expression (99):
- GABRB2 (gamma-aminobutyric acid type A receptor subunit beta2)
- SMURF1 (SMAD specific E3 ubiquitin protein ligase 1)
- ARHGEF12 (Rho guanine nucleotide exchange factor 12)
- CEACAM6 (CEA cell adhesion molecule 6)
- MYH15 (myosin heavy chain 15)
- LRRC61 (leucine rich repeat containing 61)
- MMP14 (matrix metallopeptidase 14)
- PTPN14 (protein tyrosine phosphatase non-receptor type 14)
- LRRC75B (leucine rich repeat containing 75B)
- IL11 (interleukin 11)
- CUL9 (cullin 9)
- TRAF3IP2 (TRAF3 interacting protein 2)
- KIR2DS1 (killer cell immunoglobulin like receptor, two Ig domains and short cytoplasmic tail 1)
- UBXN1 (UBX domain protein 1)
- DBP (D-box binding PAR bZIP transcription factor)
- MFSD6 (major facilitator superfamily domain containing 6)
- ITGB7 (integrin subunit beta 7)
- KIF26B (kinesin family member 26B)
- KIF1A (kinesin family member 1A)
- DCT (dopachrome tautomerase)
- TK2 (thymidine kinase 2)
- TAAR5 (trace amine associated receptor 5)
- ZNF589 (zinc finger protein 589)
- ICAM1 (intercellular adhesion molecule 1)
- HAAO (3-hydroxyanthranilate 3,4-dioxygenase)
- KRT15 (keratin 15)
- PDE8B (phosphodiesterase 8B)
- DOCK10 (dedicator of cytokinesis 10)
- SRPX2 (sushi repeat containing protein X-linked 2)
- MAP2K7 (mitogen-activated protein kinase kinase 7)
- STON1 (stonin 1)
- TLN2 (talin 2)
- DRD2 (dopamine receptor D2)
- ADGRF5 (adhesion G protein-coupled receptor F5)
- CDK6 (cyclin dependent kinase 6)
- SPATA1 (spermatogenesis associated 1)
- SOX17 (SRY-box transcription factor 17)
- SLC35C1 (solute carrier family 35 member C1)
- CPLANE1 (ciliogenesis and planar polarity effector complex subunit 1)
- PER2 (period circadian regulator 2)
- TRMO (tRNA methyltransferase O)
- CDKN2D (cyclin dependent kinase inhibitor 2D)
- TFDP3 (transcription factor Dp family member 3)
- ZFPL1 (zinc finger protein like 1)
- KHSRP (KH-type splicing regulatory protein)
- PAPPA2 (pappalysin 2)
- GOLGA2 (golgin A2)
- SNRPN (small nuclear ribonucleoprotein polypeptide N)
- SLC29A2 (solute carrier family 29 member 2)
- CBFA2T2 (CBFA2/RUNX1 partner transcriptional co-repressor 2)
- CRYGC (crystallin gamma C)
- NT5M (5',3'-nucleotidase, mitochondrial)
- HLA-DPA1 (major histocompatibility complex, class II, DP alpha 1)
- WNT5B (Wnt family member 5B)
- GP6 (glycoprotein VI platelet)
- MINAR1 (membrane integral NOTCH2 associated receptor 1)
- PHLDB1 (pleckstrin homology like domain family B member 1)
- NOVA1 (NOVA alternative splicing regulator 1)
- IL12RB1 (interleukin 12 receptor subunit beta 1)
- SLC34A2 (solute carrier family 34 member 2)
- CRYBG2 (crystallin beta-gamma domain containing 2)
- ARTN (artemin)
- PARP3 (poly(ADP-ribose) polymerase family member 3)
- CEACAM7 (CEA cell adhesion molecule 7)
- PLIN2 (perilipin 2)
- PCDH11Y (protocadherin 11 Y-linked)
- MBP (myelin basic protein)
- PLXNC1 (plexin C1)
- REM1 (RRAD and GEM like GTPase 1)
- COX6A2 (cytochrome c oxidase subunit 6A2)
- OR2B6 (olfactory receptor family 2 subfamily B member 6)
- LILRB3 (leukocyte immunoglobulin like receptor B3)
- FGF18 (fibroblast growth factor 18)
- KYNU (kynureninase)
- JPT2 (Jupiter microtubule associated homolog 2)
- CD33 (CD33 molecule)
- RNF6 (ring finger protein 6)
- CFAP45 (cilia and flagella associated protein 45)
- SLC38A7 (solute carrier family 38 member 7)
- LPAR4 (lysophosphatidic acid receptor 4)
- RYR2 (ryanodine receptor 2)
- ASIC2 (acid sensing ion channel subunit 2)
- POLL (DNA polymerase lambda)
- CEACAM5 (CEA cell adhesion molecule 5)
- TRA (T cell receptor alpha locus)
- RRAGB (Ras related GTP binding B)
- RAB11B (RAB11B, member RAS oncogene family)
- EMID1 (EMI domain containing 1)
- DSTYK (dual serine/threonine and tyrosine protein kinase)
- SLC12A4 (solute carrier family 12 member 4)
- OPRPN (opiorphin prepropeptide)
- TRIM62 (tripartite motif containing 62)
- SEMA4C (semaphorin 4C)
- RHOT2 (ras homolog family member T2)
- VPS13D (vacuolar protein sorting 13 homolog D)
- DDR1-DT (DDR1 divergent transcript)
- CELSR3 (cadherin EGF LAG seven-pass G-type receptor 3)
- SPTBN2 (spectrin beta, non-erythrocytic 2)
- GPRIN2 (G protein regulated inducer of neurite outgrowth 2)

Decreased expression (100):
- ABCA3 (ATP binding cassette subfamily A member 3)
- ABHD8 (abhydrolase domain containing 8)
- ACTG2 (actin gamma 2, smooth muscle)
- ADAMTS1 (ADAM metallopeptidase with thrombospondin type 1 motif 1)
- ANKRD36 (ankyrin repeat domain 36)
- AP1G2 (adaptor related protein complex 1 subunit gamma 2)
- APPL1 (adaptor protein, phosphotyrosine interacting with PH domain and leucine zipper 1)
- ARHGDIB (Rho GDP dissociation inhibitor beta)
- ARID3B (AT-rich interaction domain 3B)
- BEX1 (brain expressed X-linked 1)
- BLMH (bleomycin hydrolase)
- CCDC69 (coiled-coil domain containing 69)
- CCND3 (cyclin D3)
- CCZ1B (CCZ1B vacuolar protein trafficking and biogenesis associated)
- CEMIP2 (cell migration inducing hyaluronidase 2)
- CEP85 (centrosomal protein 85)
- CHKB (choline kinase beta)
- CHMP1A (charged multivesicular body protein 1A)
- CRYBA2 (crystallin beta A2)
- CTSO (cathepsin O)
- CYP27A1 (cytochrome P450 family 27 subfamily A member 1)
- DDIT3 (DNA damage inducible transcript 3)
- DDX31 (DEAD-box helicase 31)
- DOLK (dolichol kinase)
- DRAM1 (DNA damage regulated autophagy modulator 1)
- DYSF (dysferlin)
- ECM1 (extracellular matrix protein 1)
- EFNA1 (ephrin A1)
- EVPL (envoplakin)
- FAM53B (family with sequence similarity 53 member B)
- GABPA (GA binding protein transcription factor subunit alpha)
- GALK2 (galactokinase 2)
- GLDC (glycine decarboxylase)
- GLT8D2 (glycosyltransferase 8 domain containing 2)
- GNA13 (G protein subunit alpha 13)
- GNB1L (G protein subunit beta 1 like)
- H1-4 (H1.4 linker histone, cluster member)
- HCG4 (HLA complex group 4)
- HDAC5 (histone deacetylase 5)
- HECTD3 (HECT domain E3 ubiquitin protein ligase 3)
- HIRA (histone cell cycle regulator)
- HIVEP3 (HIVEP zinc finger 3)
- HLX (H2.0 like homeobox)
- HSD17B14 (hydroxysteroid 17-beta dehydrogenase 14)
- IGFLR1 (IGF like family receptor 1)
- IPPK (inositol-pentakisphosphate 2-kinase)
- KBTBD4 (kelch repeat and BTB domain containing 4)
- KCTD20 (potassium channel tetramerization domain containing 20)
- KDM4D (lysine demethylase 4D)
- KMT5B (lysine methyltransferase 5B)
- KRT6A (keratin 6A)
- LSR (lipolysis stimulated lipoprotein receptor)
- LTBR (lymphotoxin beta receptor)
- MACO1 (macoilin 1)
- MAGEF1 (MAGE family member F1)
- MCRS1 (microspherule protein 1)
- MN1 (MN1 proto-oncogene, transcriptional regulator)
- MRPL28 (mitochondrial ribosomal protein L28)
- MUC3B (mucin 3B, cell surface associated)
- MYL5 (myosin light chain 5)
- MYO1E (myosin IE)
- NFKBIE (NFKB inhibitor epsilon)
- NMB (neuromedin B)
- NNT (nicotinamide nucleotide transhydrogenase)
- NUDT13 (nudix hydrolase 13)
- OR7E47P (olfactory receptor family 7 subfamily E member 47 pseudogene)
- PACSIN3 (protein kinase C and casein kinase substrate in neurons 3)
- PCBP4 (poly(rC) binding protein 4)
- PDE12 (phosphodiesterase 12)
- PHLPP1 (PH domain and leucine rich repeat protein phosphatase 1)
- PMPCA (peptidase, mitochondrial processing subunit alpha)
- POP1 (POP1 ribonuclease P/MRP subunit)
- PPIP5K1 (diphosphoinositol pentakisphosphate kinase 1)
- PSKH1 (protein serine kinase H1)
- RUVBL1 (RuvB like AAA ATPase 1)
- SCRN3 (secernin 3)
- SETD6 (SET domain containing 6, protein lysine methyltransferase)
- SGTA (small glutamine rich tetratricopeptide repeat co-chaperone alpha)
- SLC12A9 (solute carrier family 12 member 9)
- SLC17A5 (solute carrier family 17 member 5)
- SLC1A3 (solute carrier family 1 member 3)
- SLC4A1AP (solute carrier family 4 member 1 adaptor protein)
- SND1-IT1 (SND1 intronic transcript 1)
- SNX16 (sorting nexin 16)
- STBD1 (starch binding domain 1)
- STX5 (syntaxin 5)
- TNKS2 (tankyrase 2)
- TPRA1 (transmembrane protein adipocyte associated 1)
- TRAF6 (TNF receptor associated factor 6)
- TRAPPC6A (trafficking protein particle complex subunit 6A)
- XAB2 (XPA binding protein 2)
- XYLT2 (xylosyltransferase 2)
- YJU2 (YJU2 splicing factor homolog)
- ZNF197 (zinc finger protein 197)
- ZNF385D (zinc finger protein 385D)
- ZNF442 (zinc finger protein 442)
- ZNF552 (zinc finger protein 552)
- ZNF629 (zinc finger protein 629)
- ZNF671 (zinc finger protein 671)
- ZNHIT2 (zinc finger HIT-type containing 2)
